# Daidzin_NCI-H596

Organism: Homo sapiens
Source: Harmonizome dataset Tahoe Therapeutics Tahoe 100M Perturbation Atlas
Set type: drug perturbation
Association: gene-drug perturbation associations by differential expression of gene following drug perturbation
Measurement: gene expression by RNA-seq

Daidzin perturbation in NCI-H596 cell line (Tahoe Therapeutics)

Increased expression (100):
- HSP90B1 (heat shock protein 90 beta family member 1)
- AKAP12 (A-kinase anchoring protein 12)
- PDE4D (phosphodiesterase 4D)
- PGK1 (phosphoglycerate kinase 1)
- GPC6 (glypican 6)
- SCD (stearoyl-CoA desaturase)
- USP34 (ubiquitin specific peptidase 34)
- NAMPT (nicotinamide phosphoribosyltransferase)
- NFAT5 (nuclear factor of activated T cells 5)
- KMT2C (lysine methyltransferase 2C)
- SEPTIN9 (septin 9)
- LRBA (LPS responsive beige-like anchor protein)
- PTK2 (protein tyrosine kinase 2)
- ERC2 (ELKS/RAB6-interacting/CAST family member 2)
- ZBTB20 (zinc finger and BTB domain containing 20)
- ITGB1 (integrin subunit beta 1)
- ERBIN (erbb2 interacting protein)
- PITPNC1 (phosphatidylinositol transfer protein cytoplasmic 1)
- SPAG9 (sperm associated antigen 9)
- HSPA5 (heat shock protein family A (Hsp70) member 5)
- SBF2 (SET binding factor 2)
- KDM3A (lysine demethylase 3A)
- KMT2E (lysine methyltransferase 2E (inactive))
- UBA6 (ubiquitin like modifier activating enzyme 6)
- DST (dystonin)
- HUWE1 (HECT, UBA and WWE domain containing E3 ubiquitin protein ligase 1)
- SFPQ (splicing factor proline and glutamine rich)
- SETD5 (SET domain containing 5)
- FGFR2 (fibroblast growth factor receptor 2)
- AHNAK (AHNAK nucleoprotein)
- RUNX1 (RUNX family transcription factor 1)
- AKAP13 (A-kinase anchoring protein 13)
- DENND1A (DENN domain containing 1A)
- KTN1 (kinectin 1)
- IGF2BP2 (insulin like growth factor 2 mRNA binding protein 2)
- TMCC1 (transmembrane and coiled-coil domain family 1)
- DLG1 (discs large MAGUK scaffold protein 1)
- SERPINE1 (serpin family E member 1)
- MBNL2 (muscleblind like splicing regulator 2)
- RPS6KA3 (ribosomal protein S6 kinase A3)
- SERPINE2 (serpin family E member 2)
- SQSTM1 (sequestosome 1)
- GNPDA1 (glucosamine-6-phosphate deaminase 1)
- MKLN1 (muskelin 1)
- SPTBN1 (spectrin beta, non-erythrocytic 1)
- SLC4A7 (solute carrier family 4 member 7)
- ATXN1 (ataxin 1)
- INHBA (inhibin subunit beta A)
- AKT3 (AKT serine/threonine kinase 3)
- CDH11 (cadherin 11)
- PLEKHA5 (pleckstrin homology domain containing A5)
- ARHGEF7 (Rho guanine nucleotide exchange factor 7)
- ZFAND3 (zinc finger AN1-type containing 3)
- PRELID2 (PRELI domain containing 2)
- MMAB (metabolism of cobalamin associated B)
- YWHAG (tyrosine 3-monooxygenase/tryptophan 5-monooxygenase activation protein gamma)
- TMEM87A (transmembrane protein 87A)
- GNGT1 (G protein subunit gamma transducin 1)
- DSCAM (DS cell adhesion molecule)
- RASSF8 (Ras association domain family member 8)
- GBE1 (1,4-alpha-glucan branching enzyme 1)
- DIAPH2 (diaphanous related formin 2)
- TOP1 (DNA topoisomerase I)
- PICALM (phosphatidylinositol binding clathrin assembly protein)
- STAG2 (STAG2 cohesin complex component)
- ATRX (ATRX chromatin remodeler)
- ADAMTS6 (ADAM metallopeptidase with thrombospondin type 1 motif 6)
- OGA (O-GlcNAcase)
- IL1RAPL1 (interleukin 1 receptor accessory protein like 1)
- HNRNPA2B1 (heterogeneous nuclear ribonucleoprotein A2/B1)
- DPYD (dihydropyrimidine dehydrogenase)
- TM9SF3 (transmembrane 9 superfamily member 3)
- RSRC2 (arginine and serine rich coiled-coil 2)
- NEDD4L (NEDD4 like E3 ubiquitin protein ligase)
- ELL2 (elongation factor for RNA polymerase II 2)
- TMEM263 (transmembrane protein 263)
- ARHGEF12 (Rho guanine nucleotide exchange factor 12)
- LOC102724023 (glutamine amidotransferase class 1 domain containing 3B)
- ESYT2 (extended synaptotagmin 2)
- RABGEF1 (RAB guanine nucleotide exchange factor 1)
- PTPN12 (protein tyrosine phosphatase non-receptor type 12)
- RSF1 (remodeling and spacing factor 1)
- NDRG1 (N-myc downstream regulated 1)
- MATR3 (matrin 3)
- B2M (beta-2-microglobulin)
- KLF7 (KLF transcription factor 7)
- RAD51B (RAD51 paralog B)
- NALF1 (NALCN channel auxiliary factor 1)
- FNIP1 (folliculin interacting protein 1)
- MEF2A (myocyte enhancer factor 2A)
- FMNL2 (formin like 2)
- EFNA5 (ephrin A5)
- N4BP2L2 (NEDD4 binding protein 2 like 2)
- OXR1 (oxidation resistance 1)
- UACA (uveal autoantigen with coiled-coil domains and ankyrin repeats)
- H3-3B (H3.3 histone B)
- ABCA1 (ATP binding cassette subfamily A member 1)
- PSD3 (pleckstrin and Sec7 domain containing 3)
- ZEB1 (zinc finger E-box binding homeobox 1)
- HNRNPA1 (heterogeneous nuclear ribonucleoprotein A1)

Decreased expression (100):
CD55 FN1 RPLP1 LRP1B LAMB3 IFIT2 RPS8 TMSB10 ERO1A GAPDH TPT1 RPL34 PARD3 EXT1 EIF1 LMO7 PPP3CA PRKCA EGFR RPL12 IGF2 GPRC5A ALCAM ENO1 SRRM2
RPLP2 MAML3 RPL15 UBR5 CALM2 KHDRBS1 ACTG1 MACF1 PHLDB2 PTMA RACK1 HNRNPH1 SP100 TBC1D8 CEMIP RPS13 PDE10A HMGA2 VCL PABPC1 DOCK4 PDLIM5 MYO1E AGAP1 ZCCHC7
EPS8 CXCL8 RPS25 RPLP0 STC1 RPS27A RPS19 COL5A1 SLTM LRRFIP1 TBC1D5 MYOF RPL11 RPS16 NIPBL RPL26 SPATA13 NAV2 FNDC3A LAMA4 RPL37 CHCHD2 BIRC6 RBPJ ARID4B
FOXP1 HNRNPK WASF2 ERRFI1 SND1 SMYD3 RPS6 EGR1 TBC1D22A MYO5B SNTB1 RAB2A ARHGAP26 ANKRD12 GRAMD1B AFF4 CDC42BPA VIM EEF2 ARHGAP32 NPEPPS AKAP9 ANKRD11 NPC1 SNX9
